# BRD-K03902845

Organism: Homo sapiens
Source: Harmonizome dataset LINCS L1000 CMAP Chemical Perturbation Consensus Signatures
Set type: small molecule perturbation
Association: gene-small molecule associations by differential expression of gene following small molecule perturbation
Measurement: gene expression by L1000 assay

Increased expression (244):
MSRA, ADGRA3, CADPS2, DENND2D, CYRIA, MOG, HAO2, CEACAM8, PGLYRP1, GRIN2B, KLF2, ELAVL4, S100A6, ARG2, PRSS16, SOCS6, MFSD1, DPYSL4, MOBP, TNMD, PTN, IFNA14, DCLK2, OLFM4, DPY19L1P1,
S100A12, ENOSF1, MMP8, UGT8, PYHIN1, RFPL3, CTAGE1, CA4, SH3GL2, USP2, ECHDC2, DKFZP586I1420, NMU, CLEC5A, MS4A3, RNF128, DEFA4, VEGFA, SPINK4, TRMT2B, GLA, DHDDS, CNKSR2, LSAMP, NOL4,
ZER1, FHIT, ALB, SLC17A7, ARSB, TAS2R1, TMEM144, TMBIM4, NPL, BPI, PPP1R9A, SFI1, GPRC5D, MPPED2, PLBD1, HPCAL4, VPREB3, NRIP3, SLITRK2, IL18RAP, PARP8, CSN1S1, USP29, FAABTP, MTMR8,
BTBD8, SPATA2, LRRTM4, PLCH1, GLB1L2, TBC1D30, LILRA2, CHIC2, RNASET2, RAB36, CLN8, STC1, CPQ, PHLDA1, BSN, GOLGA6A, PYROXD1, ST8SIA1, SCGB1D1, SQOR, PNP, SCAMP5, KCNE4, PRR13, NAIP,
IFNA16, EGLN1, ADAP1, CCDC121, TLR1, MED8, GNAZ, DLG2, LHCGR, HRK, CD63, GPR85, NCAN, LGMN, TEX10, FCGRT, ZNF835, CYP4F3, KIR3DL1, ZNF74, ZFPM2, DOC2A, PADI2, ZNF280A, MAPK1,
TGFA, MYL6, ZNF507, ITIH2, SLC25A37, BANP, RFPL1S, RNF125, HOXD13, KIAA0408, SLC13A1, FOXO3, FRAS1, FCER1G, DUSP6, TPMT, GLS2, FRK, GRM7, RP2, XKR8, CSRP2, CXCL3, ST3GAL6, PAX4,
RPL37, A2M, TMEM63A, WDR45B, TJAP1, EIF5A2, ANGPTL4, ANKRD34C, OPHN1, TSPAN14, TXNRD3, TAS2R16, SHTN1, COLGALT2, STK32B, MTHFD2L, PIMREG, P2RY13, PKDREJ, RNPS1, KIAA0319L, TXK, NR0B1, FAM204A, ACVR2B-AS1,
TSPAN13, GPR17, PRRG4, SERPINB1, RIT2, KCNB1, AFF2, GPR19, DHRS7B, IL1B, PIK3C3, IFNA10, LONP2, NAP1L2, RRAGC, ST8SIA3, HIRA, KCNV1, DLK1, BBOX1, SERPINB2, HPCAL1, TRIB2, ANKMY2, FAM90A1,
RERGL, ARHGEF4, SMIM14, TENT5C, IPPK, QSOX1, ATP8B4, VAV3, CAMP, GOLGA8H, TMEM158, SH3BGRL, GCLC, C1orf21, MAP2K3, COL4A5, ZNF695, PRF1, MMP16, MMP9, TAX1BP1, PPARGC1A, SCN1A, TMEM254, PIP4K2C,
GRM3, NLRP3, BCHE, CPED1, RAB33A, PAH, MC5R, NTAN1, ADGRL3, KDM7A, PLAUR, ADCY10, MAPK10, ATP1B1, ARMCX5, SLC22A6, EIPR1, MC2R, IFNB1

Decreased expression (251):
HTRA2, LTA, PDE6G, PYY2, EBI3, GRAMD2B, PRB3, POFUT1, HOXC13, ANKRD26, CCL22, CAD, VGLL3, MAVS, TBC1D2, RFX2, IFI44, DDX60, C22orf31, EHBP1, IL21R, RFTN1, OTOF, WRN, ZNF324B,
MELTF, DOCK2, AICDA, TGIF2, SLC43A3, SFTPA2, PRB1, ITSN1, FSTL3, OXT, RPS10, ZNRF4, SEM1, SNAI1, ZFHX3, PAM, IHH, ALDH18A1, JPT2, BATF3, HOXC8, TSPY1, FEZ2, MYO9B, STX10,
PNPO, ZBTB32, NOS1, HLTF, TCP11L1, PRB4, HNRNPUL2, MAB21L2, KIF1C, LPO, MBL1P, MGAT4B, LMO1, WDR55, DOCK1, SMAD6, PRR4, MAP4K1, ATP10A, LAMP3, PPP1R13L, ALPP, SYNPO, SPAG6, MARCHF6,
DAG1, BPIFA1, RARG, LGALS14, GPRC5C, CDKN2B, SIT1, HES2, SCN5A, RSAD1, DOK4, FAM30A, TNFAIP1, CD80, CBX1, GPR107, EXOSC7, UBR5, TMEM131L, UPK1B, FUT7, TUBA4B, OR2H1, ANXA6, TULP1,
DMAC2, PIAS3, COL5A1, GJA8, HOXB3, SERPINA10, SLAMF1, CACNG5, DONSON, SPANXD, LRRC32, ORC2, SYMPK, GFRA1, PADI1, PRPF40A, PTPRU, ANKFY1, FBRS, TGM2, MRPL34, IBA57, EIF5B, IGSF3, SPAG8,
CYP1A1, PDZD7, GBF1, ECH1, BST2, GIP, C11orf16, PSG4, ATXN1, ZNF79, BAX, FLVCR2, FBN1, MMS19, FAM124B, GALNT2, P2RX3, ATP7A, SLC9D1, POGK, PRMT7, PBX3, SSTR5, SCARA3, FOLR1,
MFAP2, CYP4F12, HAND1, CSE1L, LMX1B, NEDD9, ALPI, ITGB3, DNAAF11, SLC66A1, SYNE3, SFTPC, SH3PXD2A, ERCC2, MTOR, PLXNA3, CMAHP, ZNF334, IL15, PIP4K2B, HR, ONECUT2, C8orf33, FOXC1, PACS1,
TRAF1, GDF5, KCNH4, NKX6-1, LTBP2, MATN1, PARVB, XPC, VPS13B, ITGB2, MINDY2, UBL4A, HS6ST1, RAB3IL1, SLC39A8, IFI30, GTF2H4, SFTPB, CETN3, CLIP3, ACKR2, PSG7, ERAP1, SFTPD, CDX4,
FNBP1, COL4A2, CACNB3, HSF2BP, EIF4G3, LEPR, PSG5, SPTLC2, LLGL1, EFEMP1, CD3G, NUP62, N4BP3, GBP1, CD226, HOXA6, AGMAT, JCAD, ZNF428, ERICH1, CCL17, ABI2, SLC7A6, PALLD, AP2B1,
IL3RA, HNF1B, TOM1L2, VAMP5, CARD14, NPR2, EXTL3, APOA4, CLPP, NDST1, SPTAN1, CDR2L, TDP1, TLK1, KLF15, STK3, FMO3, NPY6RP, ID1, ZMYM3, MAL, SLC66A3, PAPPA, PEX5, NYNRIN,
TBX10
